Set: TAAR9 knockdown 96h HA1E
Species: Homo sapiens
Database: Enrichr library L1000 Kinase and GPCR Perturbations
Set type: genes differentially expressed after knockdown, knockout, mutation or overexpression of the named gene
Resource: https://clue.io/

Up-regulated or higher (300):
TRAP1, CCDC51, HIPK3, PSG9, ZNF592, BRAF, CD5, HSPB1, SECISBP2, BCAS4, ING4, PUDP, N4BP2L2-IT2, NCOA4, PODXL2, C13ORF41, EXTL1, HGC6.3, H1-6, TRADD, RNASEL, PLCH2, GATB, CEP152, FARP2,
DHX9, IFNA21, DAG1, DESI1, B2M, ZCCHC4, ZNF835, NPTX2, HCG9, ASIC4, FBLN2, YEATS4, LPL, SMR3A, PDE4DIP, DHX32, PRDM16, PDXK, GAS7, AGGF1, KIAA1654, KAZALD1, PEG3, HIP1, STAT5A,
IFNA14, ASCL1, ELAC1, RIMS2, HMGCL, NPR3, MRPS18B, PIK3C3, KCNC2, PCDHA3, QTGAL, ACADS, THTPA, CBX3, SP140, AP4S1, USP29, PKDREJ, MRE11, SLC9A1, BRS3, MGAM, CNOT4, PRPS1L1, SLC10A1,
LOC440792, E2F5, CHRNE, HNF1A, LPCAT4, TP53BP1, POU3F3, RPS2P45, FLJ11710, KLHL35, PACC1, MCRS1, ENPP4, RARB, ENDOG, VPS13C, CSNK1E, COQ7, GPT, MED12, HRH2, QTMAN, KIF25, TMPRSS11D, CAV3,
HBEGF, ZNF529, ARB2A, PHLDB1, CSTA, ANPEP, MXD4, H2AC13, ZDHHC17, FANCL, OLIG2, CACNA1B, ZNF816, CEP350, CACFD1, H2AC4, NUP88, F9, GOLGA5, SLC25A16, EDA2R, REPS1, TNXB, TANC2, PRR34,
BCL2, CHRNA3, HSD17B8, NCOR2, STXBP2, BAIAP2, BLM, ODAD2, PTPN1, DHX34, RBM17, GRIK1, ELK4, TIMP2, CYP2B6, KCNAB2, HES2, PRSS23, DSTNP2, PAGE1, SNF8, MRM1, RAX, CCNJL, FBXO2,
TSPY1, ZNF23, KRTAP1-1, TTC38, USP34, TSSC4, BRCA1, CHRNB2, ATP10A, FETUB, APC2, ACOT7, RAD51C, DLG4, RPA4, OLA1, ZNF14, PKD2L2, AMZ2, SQOR, APOC3, MED7, NEU2, COL4A3, FEM1B,
BACH1, LGI2, SERPINA10, PYY2, LOC390940, DUX4L8, CEND1, ENTREP2, LIFR, GLA, KHDC4, ZBTB6, KRT33B, GOLGA1, TBX6, POM121L2, RASAL2, CDH15, NEUROD4, RUNX1, CNKSR1, ERG, TK2, NFIC, OSBPL2,
ODZ3, SYT12, KHNYN, H2AC11, DKK2, SLC22A17, IL21, BZW2, LILRB3, IPO8, MYBPC3, SPINT1, TSR1, GIPR, GART, NR4A1, IPO7, NAV3, TAF9B, NDUFAF7, RBP4, UBE2D3, SIRT3, SHH, KLHL18,
C5, CHEK1, PCDHGA9, PLCB2, ACAD10, PGLYRP4, ADAM18, SPAG11A, RPS3A, MT3, FAM50B, ENTPD3, MAPK8, DNAJC6, CETN3, TUSC3, SLC26A1, LGALS13, CCDC181, LRIF1, CHGA, EPOR, SERPINB8, NOL10, ERN2,
GSTCD, FAM215A, PEX12, REX1BD, SP2, TTBK2, IKZF1, PRKCE, POLG, MLXIPL, SUZ12, FAM131A, OXT, TTC12, OR1G1, SPINT3, ZNF518A, APOL2, GLE1, ANKRD27, DHX15, WNT16, CHRNA10, LILRA2, ZC3H7B,
PNPLA2, RPS5, PFDN6, SLC39A9, LRTM1, TUBA3C, FUT2, BZW1, H4C1, KCNK5, KPNA1, MUC1, MTMR10, ZNF287, FUZ, IL1RN, TSKS, SQLE, LOC100287590, H2BC3, MAP3K20, ETFA, ZNF205, HERC4, NBR2

Down-regulated or lower (300):
A4GNT, ABCF2, ABITRAM, ADAM22, ADAMTS20, ADGB, ADGRV1, ADRA1D, ADRB1, ADTRP, AKAP5, AMPD2, ANKRD34C, AOC2, AP4M1, APOC4, ARL15, ASCL2, ASMT, ATAT1, ATXN3L, BAIAP2L2, BAP1, BMP8B, BRD2,
BTC, BTN2A2, BTN2A3P, C10orf88, C5AR2, CAAP1, CACNA2D1, CACNB2, CACNG2, CALY, CAMK4, CAMSAP1, CAPN10, CASKIN2, CCDC70, CCL24, CCSER2, CD163, CD79A, CD96, CDC20, CDC25C, CDCA3, CDCA8, CEACAM3,
CEMIP2, CEP55, CFAP46, CFAP68, CHRNB3, CHUK, CLCN1, CLDN14, CLDN17, CLSTN3, CMA1, CNGB1, CNGB3, CNNM1, COPS4, COQ3, COQ8B, CRTAM, CRY2, CXCR3, CYSLTR2, DELEC1, DLL3, DOK2, DPF2,
DRD3, DSCR4, EDA, EFCAB6, ELOA2, ELOVL1, ELOVL2, ENPP1, EPHA7, EYA3, F10, FAIM2, FAM135A, FBXO24, FBXO42, FCGR1A, FGF18, FGF22, FILIP1L, FKBP15, FNDC8, FOXD3, FOXE3, GABRA6, GABRR1,
GCDH, GCLM, GDNF, GGA3, GLUD1, GNG12, GNGT1, GPATCH4, GPR135, GRIN2D, GRK1, GRK4, GSC2, GTF2E1, GTSE1, GUCA1A, HCRT, HCRTR1, HGD, HLA-E, HMGA1, HMGB1, HMGXB3, HR44, HTR1D,
IDH3B, IFNA5, IFNA6, IFNA8, IGHV5-78, IKBKE, IL3, IL36RN, INVS, IRF4, ITGA8, JAK3, JCHAIN, JPH2, KCNB2, KCNH1, KCNH6, KCNV1, KCTD15, KIF24, KPNA3, KRTAP1-3, KRTAP2-4, KRTAP9-9, LBR,
LBX1, LEMD3, LIM2, LOC100131298, LOC1720, LOC57399, LOC729799, LORICRIN, LYN, MAP2K5, MAPKAPK5-AS1, MBP, MCAM, MCM10, MED21, MFAP3, MFAP5, MLNR, MRPL28, MS4A2, MSH4, MT1X, MTA1, MTMR7, MUSK,
MYO1B, NAG18, NCKAP1, NKX6-1, NOX5, NPAS3, NPHP1, OMP, OPN1SW, OR2B6, OR2F2, OR2J2, OR7E87P, P2RX2, PAFAH1B2, PAK1, PAPOLB, PBOV1, PCDH11X, PCDH11Y, PCDHGB6, PDC, PDE12, PDPR, PHAF1,
PHF20L1, PIK3C2G, PIN1P1, PKP4, PLXNB3, PMS2P3, POLR3F, POU4F3, POU6F1, POU6F2, PPP2R5B, PTTG1, PURG, PYGO1, QPCTL, R3HDM1, RAC2, RAPGEFL1, RBMY2FP, RFPL1, RFPL1S, RHEB, RIBC2, RNF123, RNF17,
RNF2, RNPEPL1, ROS1, RPL13P5, RPL36A, RRS1, RS1, RSL24D1, RUNX2, RXFP3, SBF1, SCGB1D2, SCNN1D, SKP2, SLC25A42, SLC45A2, SLC4A10, SLC5A4, SMAD9, SMARCD1, SMG7-AS1, SMIM2, SMIM7, SNAPC4, SNX29,
SOX14, SPEN, SPICE1, SRP14, SSR1, ST8SIA2, ST8SIA5, SUMO4, SURF2, SYCE1L, TAS2R10, TCP11, TEAD4, TECTA, TEX12, THNSL2, THPO, THRA, TIGD6, TIMELESS, TIMM17A, TJP2, TOM1L1, TPI1, TPX2,
TRAC, TRIM62, TRMT44, TSBP1, TUBA1A, TYMS, TYW2, UBE2C, UIMC1, VENTXP1, VWA8, WNT1, WNT10B, YARS2, ZBTB33, ZIC4, ZNF343, ZNF345, ZNF355P, ZNF407, ZNF41, ZNF430, ZNF471, ZSCAN18, ZYX
